Gene set: ING4
Species: Homo sapiens
Database: Harmonizome dataset CM4AI KOLF21J CRISPRi Gene Perturbation Atlas
Description: inhibitor of growth family, member 4. This gene encodes a tumor suppressor protein that contains a PHD-finger, which is a common motif in proteins involved in chromatin remodeling. This protein can bind TP53 and EP300/p300, a component of the histone acetyl transferase complex, suggesting its involvement in the TP53-dependent regulatory pathway. Multiple alternatively spliced transcript variants have been observed that encode distinct proteins. [provided by RefSeq, Jul 2008] (NCBI Entrez Gene Database, 51147)
Set type: gene perturbation
Association: gene-gene perturbation associations by differential expression of gene A following perturbation of gene B
Measurement: gene expression by RNA-seq

Increased expression (319):
NKAPL, NCF2, SKOR2, DAPP1, KCNJ4, ASPA, GIMAP4, LIM2, PECAM1, VAMP8, LYZL6, C11orf87, BIRC3, PTGFR, TRPV2, DEGS2, HES7, NPAP1, C1orf53, MAGEB10, IZUMO3, FAM24B, CD19, CD1C, PRELP,
MAGEA6, MGAM2, PCDHB4, WNT3A, DGAT2L6, HGF, TRPV6, ABCG5, BSX, ARHGEF25, NR4A3, ALDH8A1, RNASE6, PCDHGA12, PCDHGA11, TPRX1, BTBD16, SCIN, CTAG2, CHTF8, CD33, ANKRD30A, LPA, HIC1, MAS1,
F7, TDRD6, TDRD1, OR2AJ1, TMEM217, TNS4, CD68, LONRF2, COL15A1, MMP21, DIO1, LGALS9, OR4D9, SPX, LPO, SPMIP11, H2BC1, YPEL4, AVPR1A, KRT81, SRGN, FMO2, LMNTD2, TMPRSS4, BDKRB2,
RTL1, PRDM7, CCDC42, LRRN4CL, LTF, H3-5, TMEM275, SPMIP1, SPMIP9, DRC5, H4C12, FYB2, IHO1, CLEC20A, UBE2L5, CCDC197, TMEM225B, NFILZ, GARIN1A, ALKAL1, CRACDL, NOXA1, FAM131C, SAMD15, MSX2,
IDO2, LOC124906892, CHRD, DMP1, PCDHA3, ACTL10, COX7A1, SLC22A14, OVGP1, CFHR3, XPNPEP2, SIX3, HLF, LRIT3, SCRT2, ABHD15, ADIG, C7, UTS2, S100B, OR2L2, KCNT1, SLC9A2, RUNX3, HBQ1,
TLR5, NHLRC1, RPL15, ZNF572, FOLR1, SPHKAP, NT5C1A, SLC14A1, CLDN34, BEAN1, EFCAB3, EFCAB9, HLA-DQA1, CFAP47, ASTL, SV2C, ADGRA1, KCNV1, TCEA3, STAB1, MORN5, ACSBG2, CCDC158, KCNK4, ARHGAP20,
RBM24, SLC17A8, SLC4A1, DNAJB13, OCM, BTNL2, RELN, MKRN3, PCDHGA1, DRD4, CAMK2B, WFDC6, GOLGA6D, SLC52A1, GABRR2, ARG1, MAMLD1, CREG2, LYL1, TIPE2, RETNLB, KLK7, SLC9B1, CRYBB3, CXCR2,
DGCR6, F11, LRRIQ3, CATIP, KLF1, KLF4, APOC2, SSX1, OTP, FIBIN, ARGFX, ANGPTL5, ZBED6, SERPINB8, KCNK15, TMEM213, SERPINB5, CBFA2T3, TTC22, TMPRSS15, WFDC10A, ADAM29, ADAM20, PPP1R3G, GREM1,
CEND1, SDSL, TGM3, HPGDS, TAS2R40, RIN1, OR4D5, ALOX15B, SLFN12L, PRR15L, KIF4B, OR13A1, MAPK8IP2, CD27, GGN, RGR, ABCA13, DYDC1, CHRM1, VTCN1, RGS4, POTEJ, SNAP91, NUTM2B, ERVV-2,
PLGLB2, PRKG2, TRIM68, STAC3, UPK2, FAM114A2, TOX, GPR180, LYRM9, C3orf38, SPDYE2B, WDR25, LRRC75A, UBE2A, WFDC10B, STT3B, RASA3, TSPAN9, LRRCC1, IFT52, SUPT20H, PPP4C, DENND1B, P2RY8, GDPD4,
CORO2A, GREM2, PCDHB14, RSRC2, JSRP1, SV2B, HAT1, MANEA, PRICKLE1, CDK13, RHOA, TOP1MT, CNBP, MACROH2A1, RPF1, ZSWIM3, MAN1C1, NANOG, ARHGDIG, TNFSF13, KDM6B, FBXO32, CFAP53, UNC5CL, NUP62,
CDH9, LINGO3, GLRB, CALR3, RHCE, NRG2, CDKL4, CD4, TDRD7, ADAM15, FREM2, CTNND1, PHF21A, TBC1D31, SPOPL, UNC13B, ATF5, YWHAE, SGK1, GTF3C5, ORC3, HESX1, COPS7B, GABBR2, SUPT4H1,
MRPL35, GLYR1, WDR73, DDAH2, KIF5C, THOC5, IFNAR1, CLSTN2, SLC16A10, PSME3, RWDD3, TEF, FRRS1, FHIP2A, CRABP1, LEFTY2, ABHD17C, CYB5A, UBR7

Decreased expression (151):
GPRC5A, PROB1, CPO, HTR2B, DES, KCNB1, SCN2A, ZNF365, SRRM5, IGFBP3, PI15, OR56A4, AQP4, NBPF8, CYP2U1, ZNF404, NRSN1, HLA-DPA1, TTC6, LRRC61, FADS6, PLK5, CYP2B6, OXCT2, NTSR1,
TMEM79, SIRT2, NUTM1, CLRN1, ADAMTS4, ZNF750, PP2D1, PMP22, VWF, CFAP52, RASD1, DOK7, FIMP1, GOLGA6L10, CCDC196, AGA-DT, HLA-DQB1, SPDYE16, SPMIP4, GJA9, OLFML1, KBTBD12, ZNF99, PSKH2, ENTPD3,
FPR1, SPDYE1, CSAG3, CATSPERD, HLA-DOB, MXRA5, EMILIN1, SPG21, TOP2B, FREM3, AJAP1, ITM2A, SEC31B, LSM11, HPSE, COASY, SP2, GRID2, CCDC148, CAPZB, BAALC, CYB561D1, ST8SIA1, RGS7, RITA1,
BAG1, CCDC144A, PDGFA, NOXO1, SLC5A10, MYLK4, IQSEC3, CYP4X1, TBKBP1, FAM194C, LZIC, MZT1, AMPD3, ZFP1, STXBP1, ZNF189, HS3ST1, AKAP5, VPS37D, NASP, ZCCHC14, DOCK1, VPS39, ZHX1, C5orf22,
HAP1, IL20RB, FBXO24, NPTXR, NBPF12, TTLL3, C7orf25, PTCD2, SLC45A3, MAP3K3, SLC25A28, ANKHD1, RTCA, TAF4B, VAMP7, POLD1, CGAS, SYT17, BRMS1L, CYP46A1, ABCB10, CADM2, PLEKHM1, FAM89B, RRP8,
INTS6L, QSOX1, PFAS, PIBF1, SLC25A26, TTC33, UQCC3, ANTXR2, PPWD1, SLC25A35, ATP1A2, GDF11, ELN, ASB1, CENPQ, TMEM50A, CYP11A1, RIPPLY3, RGS14, RNF150, TIMP2, CD320, SPTAN1, GLE1, IKZF4,
LYSET
